Gene list: EPAS1
Species: Homo sapiens
Database: Harmonizome dataset LINCS L1000 CMAP CRISPR Knockout Consensus Signatures
Description: endothelial PAS domain protein 1. This gene encodes a transcription factor involved in the induction of genes regulated by oxygen, which is induced as oxygen levels fall. The encoded protein contains a basic-helix-loop-helix domain protein dimerization domain as well as a domain found in proteins in signal transduction pathways which respond to oxygen levels. Mutations in this gene are associated with erythrocytosis familial type 4. [provided by RefSeq, Nov 2009] (NCBI Entrez Gene Database, 2034)
Link: https://ncbi.nlm.nih.gov/gene/2034
Set type: gene perturbation
Association: gene-gene associations by differential expression of gene A following perturbation of gene B
Measurement: gene expression by L1000 assay

Increased expression (250):
RPS4Y1, KDM5D, EIF1AY, PRDX2, XPO7, CXCL14, CXCL12, CCL19, SFRP1, EEF1A2, IGFBP5, GAL, CCL21, TNC, TUBB2B, PLA2G2A, HOPX, PTCH1, TMT1A, OLFM1, C7, NETO2, MYBL2, AMH, IMPA2,
SELENOP, ASF1B, ETFB, HOXC6, ICMT, NT5DC2, LCP1, NFIB, PLIN2, MARCKSL1, NELL2, ABAT, DHCR24, RUFY3, COL6A2, SSBP2, ANXA6, DPYSL3, RET, CDCA4, PLK1, FABP1, DSG1, LIG1, ALDOA,
SLC5A6, CDC7, MGP, GRB14, TFF3, NFATC3, RAPSN, LMNB2, MPHOSPH9, AURKB, GREM1, SERPINA3, DDX3Y, INSR, SORD, PRKACA, ACADVL, WDR7, SYNE2, IL17RB, OLFM4, CALCA, HOOK2, KANK2, SLC43A3,
GSTT1, SLC19A1, REEP1, KIF18B, SRPX, COL4A3, PDLIM2, PROM1, ECPAS, C1R, SPARC, ATP1A1, FABP4, IGF1, GOLM1, SORL1, NRN1, ADH1B, SNX1, MGLL, RETREG1, DHCR7, TFF1, LSM5, TLCD3A,
ARID4A, SH3BGRL3, IVD, KRT1, CCNF, LIMCH1, FARP1, CENPF, PDLIM3, DST, CPE, FGF13, EPB41L4B, NR2F2, PTPRN2, UGT2B28, FUS, ZBTB18, ADGRF5, AOX1, FBXO11, ACAD8, DCXR, TMEM255A, FASN,
CIT, TACC3, ALDH1A3, DNASE1L3, MST1, ATP8A1, NAV2, CLTB, DBN1, FOXM1, CCNA2, LMNB1, PRMT2, ENO1, RAB20, PDE2A, SACS, CD99, SRM, ARPP19, NID1, GNAS, MMP3, SDC2, PXDN,
ENO3, HLA-DPA1, SPARCL1, SPOCK2, FAM120A, EIF4EBP1, NUCKS1, LCK, ATP5F1D, FABP7, GPSM2, RASA4, BIRC5, NR1I2, THBS4, IRAK1, TMSB15A, RNASEH2A, TBC1D4, FBXO21, GNAL, PEBP1, GPX3, SORBS1, HLA-DQA1,
POLR3G, SPINK5, TUBB4B, HSDL2, NEBL, SCNN1A, FBP1, DHRS11, LPCAT1, DAG1, KLK12, KIF20A, ARHGEF40, MSMO1, TFDP1, PAFAH1B3, ANKS1A, HBB, PGAM1, SORBS3, CTNNAL1, GAMT, CARHSP1, RAB25, RPS6KA1,
PSD3, SETBP1, FKBP5, PXMP2, GOLGA8A, L1TD1, HNRNPA3, SLIT2, CIRBP, FADS1, POU2AF1, ARHGAP19, USP9Y, LYZ, PTPRZ1, RGS5, HS2ST1, GTSE1, CD209, SEC61A1, AURKAIP1, TMEM176B, SCRIB, KIFC1, CBX5,
CRABP1, TMED9, LPIN1, NPY1R, CBFB, GABRE, GGCT, TUBB3, HMG20B, SUB1, NUP188, CDC20, ACAA2, USP4, EXPH5, TXNL4A, ZMYND8, GSTM2, ITSN1, CYFIP2, KMT2A, DHFR, CBR4, PAFAH1B1, FKTN

Decreased expression (249):
XIC, CHAC1, COG7, TNFSF10, IFI27, EIF5, AKR1C3, CSTA, SERPINB2, GJA1, RGCC, TIMM22, SMC1A, AMIGO2, S100A9, ADIRF, ANXA1, BAMBI, ANXA4, S100P, IER5, EIF2S3, FTH1, IFI6, EMX2,
PPP1R15A, MYRF, DKK1, STC2, KDM6A, ATF3, CFB, MYOF, SLPI, UCHL1, SLC7A11, GPRC5A, GPX2, ZNF394, AKR1C2, NLRP2, CXCL8, ENC1, RTP4, MAFF, STEAP1, SCGB2A1, SIK1, BIK, PIR,
GPNMB, DDIT3, AOC1, PENK, ASNS, KRT5, COL4A5, MNAT1, LARP6, SPP1, IFI44L, ALDH1A1, FOLR1, NXT2, S100A8, ZNF652, EDN1, TUFT1, CCL20, LCN2, MSMB, UPK1B, SFN, CD38, H2BC12,
PRSS21, OAS2, IRF1, CEBPG, GADD45A, PPP1R3C, KRT19, ALOX5AP, LITAF, SLC38A6, JAG1, THBS1, NAV3, TREM2, TPST2, PUDP, NR0B1, SYT1, PEG10, IFRD1, CD9, TGIF1, HDAC9, HMOX1, RELB,
UBE2L6, FXYD3, YPEL5, CLGN, HTRA1, MAST4, PLK2, JUNB, DLX5, H2BC5, GALNT14, STXBP6, SRC, NQO1, RNASE1, NEU1, OFD1, LBH, ARL4A, C21orf91, ZC3H12A, KRAS, ZNF395, SLC16A4, PTP4A1,
GALNT7, HPGD, PTN, TKTL1, SSX1, LYPD1, KRT6A, CEBPA, FAM107A, HOXB2, DYNC1I1, ABCG2, LPAR6, CXCL10, AP2B1, CXCL2, APOC1, USP18, SNAPC1, FOSL2, TRAM1, NIBAN1, ABCG1, CD69, DDX47,
FRMD4B, IDO1, SMURF2, DDX3X, TRIM16, COG5, FGB, ZFP36, PCNA, WFDC2, KRT14, ATP2B2, ROBO1, SLC14A1, VEGFC, TRIM29, LDHB, SLC2A3, GSDME, RRAS, MSLN, ITCH, GSR, HSPA2, GATA6,
MUC16, IRF9, MYLIP, LY96, EYA2, LRRC17, EVI2A, DUSP5, RHOBTB1, IFIT3, MID1, NPIPB3, USP9X, AKR1C1, DIPK1A, H1-2, IL1R1, GCNT3, PLCB1, KLHL24, KRT13, BBOF1, NTS, PARP12, IL1A,
BCAT1, PERP, ZNF410, GNG11, WASL, OAT, IFI35, CXCL11, HPGDS, BPGM, RIN2, KRT81, NFE2, PLEKHF1, RRS1, CEBPD, GNS, EFHC2, F2RL1, H2AC6, EIF1AX, SUPV3L1, LTBP2, MET, SNAP25,
IPO13, ATP2B1, C1orf54, GMPR, SNAI2, AREG, IFIT1, HERC6, MRPL48, EREG, GALNT1, SAT1, RIT1, VAV3, LTBP1, CEACAM6, SEMA3C, CNN1, REL, EMP1, PSEN1, VSIG4, CSF1, ATP5MJ
